Deep M1 Lacking Trpc3 GSE87478 1
Mus musculus, Enrichr library RNAseq Automatic GEO Signatures Mouse

Study: GSE87478
Set type: genes differentially expressed between conditions of a GEO RNA-seq study

Up-regulated or higher (249):
Uchl1, Tbx3, Gpx8, Mfap5, Tgfb1i1, Serpinf1, Trip10, B4galt2, Rcn1, Calhm5, Crlf1, Mrap, Atp8b1, Prrx1, Pcdh1, Arhgap29, Gm3636, Frmd6, Armcx4, Steap2, Grb10, Timp3, Synpo2, Robo1, Myo6,
Ccn1, Mapk12, Ctps1, Entpd2, Tubb3, Nomo1, Adgrl1, Col6a3, Hoxd8, Tshz3, Emp2, Htra1, Cttn, Polr1b, Prdm5, Srm, Gpr176, Wtip, Ipo5, Farp1, Il34, Osr1, Fgfr1, Gnao1, Ccdc24,
Plxna1, Gm10273, Rhbdf1, Nfib, Myl9, Adcy6, Cd248, Epas1, Hspg2, Tead1, Adgrg2, Ston1, Gm3558, Nfatc4, Pa2g4, Znhit6, Wwtr1, Gm10288, S1pr3, Cnot12, Pdgfa, Pmp22, Tacc2, Pcgf6, Pus7,
Bok, Errfi1, Glis2, Rcl1, Bgn, Gli3, Tpm1, Bcam, Pls3, Cavin1, Shmt2, Col18a1, Fat1, Cdh11, Pcdhb20, Msantd3, Col4a1, Pacsin3, Nudcd1, Irak1bp1, Mical2, Osbpl5, Hoxc4, Npdc1, Rplp0,
Khdrbs3, Epn2, Pitrm1, Dclk1, Tbrg1, Myo1b, Ehd2, Zbtb47, Eva1c, Tmem150a, Pakap, Set, Numbl, Gm16531, Cav1, Ptpn14, Tle1, Fam171b, GM28285, Fst, Efna5, Arhgef25, Tcf7l1, Cep97, Dclk2,
P3h4, Lmod1, Igfbp7, Apbb2, Lamb1, Arhgef17, Wwc2, Gm3739, Gng8, Cobll1, Ccdc9b, Map1b, Fzd3, Cald1, Gpr161, Epb41l3, Arpin, Rai14, Gpm6b, Peg10, Hsph1, Actn1, Angpt2, Map3k6, Fblim1,
Parva, Gm37240, Yes1, Rbfox2, Arhgef12, Prkaa2, Crip2, Pcdhb18, Cpeb1, Erbb2, Ccn2, Vcl, Pard3, Tpm2, Arhgef5, Fermt2, Vegfd, Tmem47, Noc3l, Nop58, Ankrd13b, Ptpn21, Acot6, Eif2b3, Trarg1,
Akap1, Col4a2, Trabd2b, Rbm19, Adgra2, Matn2, Osmr, Ryk, Plpp3, Coprs, Kirrel1, Il17rd, Qsox1, Ppfibp1, Nckap1, Csmd1, Prelp, Kctd15, Lox, Ebf1, Prkci, Srpx, Map6, Syde1, Lama4,
Ncs1, Trnp1, Pabpc4l, Lamc1, Etv4, Chst7, Akap12, Ddah1, Cct3, Faxc, Adam30, Nop56, Pcbp4, Esm1, Septin11, Plac9, Phf21b, Lmna, Rgs16, Dtna, Lrch2, Ptprg, Mast2, Sema3b, Fam135a,
Slc7a6, Jcad, Tjp1, Evc2, Podn, Gm12033, Cep170b, Amotl1, Il1r1, Cyp1b1, Igf1r, Ppic, Pabpc4, Mpdz, Mtfp1, Aebp1, Slit2, Sh3d19, Cacna2d1, Cdh2, Aqp1, Ddr2, Ipo4, Cachd1

Down-regulated or lower (250):
1110038F14Rik, 1110059E24Rik, 1700020L13Rik, 1700056E22Rik, 2610524H06Rik, 9330151L19Rik, AB124611, Adgrf3, AI467606, AI837181, Aldh1b1, Als2cl, Amigo3, Ank2, Anks1, Arhgap15, Arhgef3, Arid5a, Arl4a, Armcx6, Asb8, Asgr2, Atp6v0a2, Atp6v1g2, BC017643,
BC023105, BC035044, Bcl2a1b, Bcl2l14, Bst2, C1rl, Calhm6, Capn13, Carmil1, Ccdc17, Ccl12, Ccl19, Ccl2, Cd226, Cd38, Cdk2ap1rt, Cds1, Cemip2, Ch25h, Clcn7, Clec12b, Clec4f, Clec7a, Clic5, Clstn3,
Cmtm6, CR936839.1, Crybg2, Ctsh, Cyb561d1, Cyth1, Cyth4, Dapp1, Dennd1a, Diablo, Dnaaf8, Dnase1l3, Dr1, Dram1, Dusp10, Eeig1, Egfem1, Ehd4, Evi2, Evi2b, F830016B08Rik, Fahd2a, Fam117a, Fcgr1, Flot2,
Fndc7, Fyb2, Gas7, Gbp10, Gm10705, Gm11517, Gm12258, Gm13394, Gm14760, GM15440, Gm17944, Gm2606, Gm28035, Gm38356, Gm4294, Gm44245, Gm45140, Gm6092, Gm6311, Gm8172, Gnmt, Gpr15, Gyg1, H2ac18, Hdac1-ps,
Hmgn2-ps, I830077J02Rik, Il10ra, Il12b, Il12rb1, Il12rb2, Il15, Il2rg, Il31ra, Il4ra, Itpk1, Jdp2, Kctd19, Kdm6a, Sco1, Klf8, Klhl6, Lag3, Lars2, Lemd3, Lfng, Lrp10, Lrrc61, Lrrc8c, Luc7l3,
Lysmd4, Majin, Mansc1, Map3k15, Marchf1, Mboat7, Milr1, Mob3c, Mthfsd, Naa60, Naaa, Naip5, Ncmap, Nkiras2, Notch2, Nqo2, Nrip1, Nrxn2, Nudt3, Pacs2, Pacsin1, Pacsin2, Padi2, Pagr1b, Pbx1,
Pdyn, Peli1, Pgam2, Phf11a, Phf11b, Pkd2l1, Plaat3, Plpp6, Pml, Ppp6r1, Ppt1, Prkx, Prrg1, Psen1, Psip1, Ptafr, Ptgs1, Ptpn1, Ptpro, Pxmp2, Rab19, Rab38, Rab43, Ralgapa2, Rap1gap,
Rap2c, Rasgrp1, Rfx5, Rhoh, Rhox4d, Rnase2a, Rnase6, Rnf114, Rnf217, RP24-560O24.2, Rpl34-ps2, Rubcnl, Sack1c, Samhd1, Scarf1, Sdc3, Sec24b, Sectm1a, Selp, Sgk3, Sh2b3, Sigirr, Siglec1, Slc16a4, Slc6a19,
Slc9a1, Snap29, Srr, St6galnac5, Steap4, Sting1, Rp2, Stoml1, Stx2, Sub1, Sult6b1, Sumf1, Susd6, Tas1r1, Tbc1d13, Tbc1d8, Tcstv2b, Tcstv6a, Tcta, Themis2, Tifa, Tlr9, Tmcc3, Tmem106a, Tmem131l,
Tmem150c, Tmem167b, Tmem229b, Tmem268, Tmem91, Tmigd3, Tmub2, Tnfrsf21, Tns4, Tpcn1, Treml2, Treml6, Tspo, Tstd1, Ubash3b, Ugt1a5, Upb1, Vav2, Vnn1, Vps37b, Wdr62, Zdhhc23, Zfp281, Zpbp, Zyx
